# MGS171 Murine EDL age8wk mdx v ctl PMID 16261416

Organism: Mus musculus
Source: Enrichr library SysMyo Muscle Gene Sets
Set type: genes differentially expressed in disease samples or models against controls
Resource: http://sys-myo.rhcloud.com/

Up-regulated or higher (66):
Ca3, Abracl, Myl3, Tmsb10, Mt1, Stmn1, Myl4, Tyrobp, Mmp12, Lgals3, Myh7, Kcne5, Socs3, Mpeg1, Actc1, Myog, Junb, Il4ra, Myl2, Atp2a2, Mup1, Igf2, Cdk1, MYH3NPNT, Lgmn,
Col5a2, Maged2, Mybph, Lilrb4b, Prc1, H2-Aa, Cd53, Lat2, Lst1, Spp1, Mest, Ccl2, Tmsb10b, Timp1, Bcl2a1a, Tnni1, Tubb6, Ccl8, Irf7, Ankrd1, B3galt2, S100a4, Col3a1, Chrng, Ptprc,
Ccr2, Postn, Cd68, Apoe, Mdfi, C1qb, Evi2a, Lcp1, Ctss, C3ar1, Rrad, C1qtnf3, Tnnt2, Mt2, Lyz2, Ccl9

Study: PMID:16261416
